# GSE217115 2 V 5 ALECTINIB MOUSE

Organism: Mus musculus
Source: Enrichr library RummaGEO DrugPerturbations 2025
Set type: genes differentially expressed after treatment with a drug or compound
Resource: https://rummageo.com/

Up-regulated or higher (1224):
4833439L19Rik, 6430548M08Rik, Aass, Abca9, Abcb9, Abcc5, Abcc6, Abcd1, Abcg2, Abcg8, Abhd13, Abhd2, Abi3, Acaa1a, Acad11, Acadm, Acadsb, Acox1, Acp2, Acsl3, Acta1, Acta2, Actg2, Actr3b, Acvr2a,
Acy3, Adam10, Adam12, Adam19, Adamts6, Adamtsl3, Adck1, Adck2, Adcy1, Adcy9, Adgrg1, Adgrl1, Adgrl2, Adgrl3, Adk, Afap1, Aff1, Aga, Agpat2, Agt, Ahcyl2, Ahnak2, Akap13, Akap9, Akr1e1,
Alb, Aldh4a1, Ambp, Amfr, Ang, Ankrd44, Anks4b, Ano3, Ano6, Anpep, Antxr1, Anxa4, Ap1g1, Ap2b1, Ap3s1, Apba1, Apbb1, Aplp1, Apob, App, Aqp1, Arfgef2, Arhgap23, Arhgap27, Arhgap35,
Arhgap42, Arhgef1, Arhgef12, Arhgef16, Arhgef19, Arl14, Arl6ip5, Armcx1, Armcx2, Armcx3, Arrb1, Asb1, Asb2, Asph, Atad2b, Atg9a, Atl3, Atoh8, Atp11a, Atp13a3, Atp2c1, Atp6v0d1, Atp6v0e, Atp6v1e1, Atp9a,
Atraid, Atrn, Atxn7l3b, Auts2, B3glct, B3gnt3, B4galt1, Bag3, Basp1, Bcam, Bcat2, Bche, Bcl11b, Bcl9l, Bcor, Bdh2, Bdnf, Bgn, Bicc1, Birc6, Bloc1s3, Bmf, Bmp1, Bmp5, Bmper,
Borcs5, Btbd1, Btg2, C2cd4c, Cables1, Cacna1b, Cacna2d1, Cald1, Calm2, Calml4, Camsap3, Capn2, Capn3, Capn5, Card14, Carmil1, Cast, Cbln3, Cbr4, Ccdc126, Ccdc68, Ccn2, Ccn4, Ccn5, Ccng1,
Ccpg1, Cd109, Cd151, Cd1d1, Cd24a, Cd2ap, Cd34, Cd80, Cd81, Cdadc1, Cdc42bpb, Cdc42bpg, Cdc42ep2, Cdc42ep3, Cdc42ep5, Cdcp1, Cdh11, Cdh17, Cdh5, Cdh9, Cdhr1, Cdhr5, Cdkl5, Cdkn1b, Cdon,
Cds1, Cdx2, Cdyl2, Celf5, Celsr1, Cenpb, Cep350, Cers6, Cfap68, Cfb, Cfl2, Cgrrf1, Ch25h, Chd9, Chfr, Chi3l1, Chmp2b, Chmp3, Chn1, Chn2, Chp1, Chp2, Chpt1, Chrna1, Chst12,
Chsy1, Chsy3, Cib1, Cideb, Cidec, Cish, Clcn3, Clcn4, Cldn2, Clic4, Clic6, Clip2, Cln5, Clock, Clrn3, Clstn1, Clstn2, Clu, Cmip, Cmpk1, Cmtm4, Cnn1, Cnn3, Cnot12, Cntln,
Cobl, Col12a1, Col23a1, Col27a1, Col4a1, Col4a2, Col5a2, Colgalt1, Colgalt2, Commd3, Cop1, Copa, Cotl1, Cp, Cpeb1, Cpeb2, Cpeb3, Cped1, Cplx2, Cpox, Cpped1, Cpt1a, Cpt2, Crb3, Creb3,
Creb3l1, Crebl2, Crim1, Crip1, Crip2, Crisp1, Crk, Crlf1, Crlf2, Crot, Cryab, Crybg1, Cryl1, Csrp1, Csrp2, Ctnna1, Ctnnd1, Ctsh, Cttn, Cttnbp2, Cux1, Cxcl12, Cxcl16, Cyb561a3, Cyb5a,
Cyb5r3, Cybb, Cpn1, Cyp26b1, Cyp2s1, Cyth1, Cytl1, Daam1, Dag1, Dcaf11, Dcakd, Dctn1, Dcun1d4, Ddah1, Ddr1, Ddt, Def6, DEFB130B, Depdc7, Depp1, Dffa, Dglucy, Dhrs3, Dhx57, Dipk1a,
Dipk2a, Dmbt1, Dmrta2, Dmtn, Dnajb2, Dnmt3a, Dnpep, Dok4, Dok7, Dpt, Dpysl3, Dram1, Dsc2, Dsel, Dstyk, Dusp13a, Dusp8, Dync1h1, Dync1i2, Dync1li2, Ebf1, Ebf4, Ech1, Edem1, Edem3,
Edn2, Eef2k, Efnb1, Egfr, Egln1, Ehd2, Eif2ak2, Eif2ak3, Eif4e3, Eif4g3, Elavl2, Elf3, Elmo1, Elovl5, Elovl7, Emc10, Enah, Engase, Enpp3, Epb41l1, Epb41l2, Epb41l4b, Epcam, Ephb2, Ephb3,
Ephx1, Ephx2, Epn3, Eps8l2, Eps8l3, Erbin, Ercc5, Erln, Esrp2, Etnppl, Etv3, Evc2, Evi5l, Evl, Exoc4, Exph5, Ext1, Ext2, F11r, Faah, Fads3, Fam107a, Fam114a1, Fam168a, Fam3c,
Fam8a1, Far1, Fas, Fbln2, Fbln7, Fbxl16, Fbxl3, Fbxo2, Fbxo3, Fbxo32, Fbxo44, Fbxo8, Fbxw9, Fermt1, Fermt2, Ferry3, Fes, Fez2, Fgf1, Fgfr2, Fhl1, Flnb, Fndc3b, Fosl2, Foxc1,
Foxd1, Foxf1, Foxf2, Foxn3, Foxp1, Foxq1, Frs2, Fstl1, Fto, Furin, Fyco1, Fzd1, Fzd2, Fzd7, Fzr1, Gab1, Galc, Galnt18, Galnt2, Gata4, Gata6, Gc, Gbf1, Gclc, Gde1,
Gfra1, Ghrl, Gipc2, Gjb4, Glipr1, Glis1, Gltp, Glyctk, Gna11, Gna13, Gna14, Gnai2, Gnao1, Gnaq, Gng11, Gng12, Gngt2, Gnptg, Golm2, Golt1a, Gpam, Gpatch1, Gpc1, Gpc6, Gpd1l,
Gper1, Gpnmb, Gpr157, Gpr39, Gprasp3, Gramd1b, Grb7, Grhl3, Grk5, Gse1, Gulp1, Gxylt2, Gys1, H2ac25, H6pd, Habp2, Hadha, Hdhd5, Hdx, Heatr5b, Hectd3, Hectd4, Heg1, Hemk2, Herc1,
Herc2, Herc3, Hfe, Hgfac, Hgsnat, Hint2, Hmgcll1, Hnf1a, Hnf1b, Hnf4a, Hnf4g, Hoxa2, Hoxa3, Hp, Hps5, Hr, Hrct1, Hrh1, Hs3st1, Hs3st5, Hsbp1, Hsd17b14, Hsd17b4, Hsdl2, Hspb8,
Htr1d, Id2, Idh1, Ids, Idua, IFI27L2, Ifih1, Ifngr1, Ifngr2, Igf1, Igf2, Igfbp7, Ihh, Ikbkg, Il17rc, Il1rn, Il22ra1, Il5ra, Il6st, Il7, Inhba, Inka2, Insyn1, Ints6l, Iqgap1,
Irak2, Ireb2, Irgq, Irx1, Irx2, Isoc1, Itga5, Itgb1, Itgb4, Itgb5, Itpkb, Jag2, Jak1, Jam2, Josd2, Jph1, Jup, Kank2, Kat2b, Kbtbd11, Kbtbd7, Kcna6, Kcnc3, Kcnj2, Kcnj8,
Kcns3, Kctd1, Kctd10, Kctd15, Kctd7, Kctd8, Kdelr1, Kdm6a, Khsrp, KIAA1143, Kidins220, Kif13b, Kif1b, Mpp1, Kif5b, Kif7, Kifc3, Klc1, Klc4, Klf3, Klhl13, Klhl18, Klhl36, Klhl38, Kmt2c,
Krabd3, Krt7, Krt8, L3mbtl3, Lad1, Lamb3, Lamc1, Lamp1, Lamtor3, Laptm4a, Lbh, Lclat1, Ldaf1, Ldb3, Ldhb, Leng9, Leprot, Lgals2, Lgals3bp, Lgals8, Lgals9, Lgalsl, Lgr4, Lima1, Lipa,
Llgl2, Lmf1, Lmo1, Lmo7, Lonp2, Lpcat2, Lpin3, Lrba, Lrfn3, Lrp10, Lrp3, Lrpap1, Lrrc1, Lrrc32, Lrrc61, Lrrc66, Lrrc75b, Lrrc8d, Lrrc8e, Lrrn1, Lsp1, Lsr, Ltbp1, Ltbp4, Lurap1l,
Luzp1, Ly9, Lysmd4, Mab21l4, Maco1, Maf, Mafb, Mall, Man2b2, Maoa, Map1lc3b, Map3k1, Map7d1, Mapkapk3, Marchf2, Marveld1, Masp1, Mb21d2, Pcm1, Mbtps1, Mcam, Meis2, Meis3, Mgmt, Mgst1,
Mical1, Micall1, Micu2, Mid2, Mif4gd, Mims2, Mip, Mknk2, Mkrn1, Mkrn3, Mlph, Mlycd, Mmp14, Mmp15, Mmp2, Mmp28, Mob3b, Morf4l1, Mpc1, Mpg, Mppe1, Mpzl3, Mrgpre, Msi2, Msrb1,
Msrb3, Msx1, Mtap, Mtarc2, Mtcl2, Mtmr9, Mtus1, Mxd4, Myadm, Mycn, Myh11, Myh9, Myl9, Mylk, Myo10, Myo15b, Myo18a, Myo1c, Myo1d, Myo6, Myo7a, Myo7b, Myorg, Myrf, Myzap,
Nacad, Nacc2, Nagk, Narf, Ncam1, Ncmap, Ncoa1, Ncoa4, Ncstn, Ndn, Ndufs5, Nebl, Nectin3, Nedd4, Nedd9, Nes, Neu2, Neurl1b, Nfatc1, Nfix, Nfkbid, Nfkbiz, Ngly1, Niban1, Nipa1,
Nipsnap2, Nkain4, Nkx2-3, Nlrp10, Nlrx1, Nmnat3, Nol3, Nos2, Nostrin, Notch2, Npdc1, Npepps, Cnp, Npr2, Npr3, Nr1h3, Nr2f2, Nrep, Nrg1, Nrp1, Ntn4, Nudt14, Nudt16, Nudt7, Numbl,
Nxf3, Ocln, Onecut2, Ophn1, Os9, Osbp, Ostm1, Oxr1, P4ha3, Pacs2, Pafah2, Palld, Palm, Palmd, Papss2, Paqr4, Paqr8, Parm1, Parp11, Parp14, Parp3, Parp9, Patj, Pawr, Pcbd1,
Pcbp4, Pccb, Pcdh17, Pcdh19, Pcdh7, Pcdha9, Pcdhb14, Pcdhb15, Pcdhb2, Pcdhgb1, Pcdhgb4, Pcsk5, Pcsk7, Pcyox1l, Pcyt1a, Pde10a, Pde2a, Pde4d, Pde8a, Pde9a, Pdgfc, Pdgfd, Pdgfrb, Pdhx, Pdpr,
Pdzd4, Pdzk1ip1, Pear1, Perp, Pfkfb2, Pgap4, Pgcka1, Ggt1, Pgrmc1, Phc3, Pheta1, Phlda3, Phldb2, Phldb3, Picalm, Piezo1, Piezo2, Pik3c2b, Pik3r1, Pink1, Pipox, Pkhd1, Pklr, Plaat3, Plcb1,
Plcd1, Plcl2, Plek2, Plekha1, Plekha6, Plekha7, Plekhg2, Plekhm1, Plpp6, Plxna2, Plxnb1, Plxnb2, Pmepa1, Pnp, Podxl2, Ppfibp2, Ppm1h, Ppp1r12a, Ppp1r13b, Ppp1r1b, Ppp1r37, Ppp1r9b, Prag1, Prcp, Prdm11,
Prex1, Mbp, Prickle1, Prkab2, Prkd2, Pkd2, Prr13, Prr16, Prr32, Prrg1, Psen2, Ptch1, Tep1, Ptger4, Ptgfrn, Ptgs1, Ptms, Ptp4a3, Ptprb, Ptprk, Ptprm, Pwwp3b, Pxdn, Pxk, Pygb, Rab11fip2,
Rab17, Rab30, Rab32, Rab38, Rab3d, Rab3il1, Raf1, Ranbp6, Raph1, Rasgef1b, Rasl11a, Rassf10, Rbl2, Rcn1, Reck, Rest, Ret, Rfk, Rflna, Rgma, Rgn, Rgs4, Rhbdl2, Rhob, Rhobtb1,
Rigi, Rilp, Rin3, Rnase4, Rnd3, Rnf103, Rnf122, Rnf125, Rnf128, Rnf130, Rnf170, Rnf180, Rnf19a, Rnpepl1, Robo2, Rpl29, Rpl34, Rplp0, Rps7, Rspry1, Rtn4rl1, Rxfp3, Rxra, S100a16, S100g,
Sack1b, Sack1h, Sall1, Samd14, Samd5, Samd9l, Saraf, Sardh, Saysd1, Sbk1, Scamp5, Scand1, Scara3, Scarb2, Scn9a, Sdc1, Sdsl, Sec14l2, Sel1l, Selenoi, Selenom, Selenop, Sema3a, Sema3b, Sema3c,
Sema3f, Sema5a, Sema6a, Serinc1, Serinc2, Serpine1, Serpine2, Serpinh1, Setbp1, Sft2d3, Sgcb, Sgk3, Sgsm1, Sh2d4a, Sh3bgrl, Sh3gl1, Sh3rf2, Sh3tc1, Shc2, Shroom1, Shtn1, Siae, Sidt2, Sirpa, Ski,
Slc12a7, Slc16a10, Slc17a1, Slc17a4, Slc24a2, Slc24a3, Slc25a16, Slc26a1, Slc26a2, Slc27a4, Slc30a9, Slc31a2, Slc35a5, Slc35f2, Slc35f5, Slc36a4, Slc38a10, Slc39a11, Slc40a1, Slc43a2, Slc49a4, Slc4a2, Slc4a4, Slc52a3, Slc5a7,
Slc67a1, Slc6a19, Slc6a6, Slc7a7, Slc8a1, Slc9a1, Slc9d1, Smad6, Smad9, Smarca2, Smarcd3, Smim10l1, Smim31, Smim40, Smoc2, Smpd1, Smpd3, Snn, Snrk, Xdh, Sorl1, Sort1, Sox11, Sox21, Spast,
Spata2l, Spon2, Sprtn, Sptan1, Sptbn2, Add1, Srgap1, Srrm4, Ssbp2, Ssbp3, Sspn, St3gal2, St3gal5, St6gal1, Stac, Stap2, Stard10, Stat1, Stat5a, Stat5b, Stat6, Steap4, Stim1, Stk38, Stmp1,
Ston1, Strn, Sulf1, Sulf2, Sult1a1, Sult1b1, Sult2b1, Sun2, Susd6, Svip, Synrg, Syt13, Sytl2, Tacc1, Taf9b, Tap1, Tax1bp3, Tbc1d2, Tbc1d9b, Tbcc, Tbx3, Tceal8, Tceanc2, Tcf25, Tcf7l1,
Tcf7l2, Tcp11l1, Tet1, Tfap2a, Tfcp2l1, Tfpi, Tfr2, Tgfb1i1, Tgfbrap1, Tgm5, Thbs1, Tigd2, Tigd5, Timp2, Timp3, Tinag, Tjp3, Tkfc, Tlcd1, Tlcd3a, Tlcd5, Tle4, Tln2, Tlr2, Tm9sf2,
Tmeff1, Tmem106b, Tmem126b, Tmem127, Tmem14a, Tmem150a, Tmem167b, Tmem176a, Tmem176b, Tmem254, Tmem267, Tmem38a, Tmem43, Tmem44, Tmem59, Tmem86a, Tmem98, Tmem9b, Tmie, Tmod3, Tmprss2, Tmsb4x, Tmtc2, Tnfrsf1b, Tnfrsf21,
Tnks, Tnrc18, Tns4, Tob1, Tom1, Tor1aip2, Tpk1, Tpm4, Trim16, Trim29, Trim47, Trim62, Trim68, Trim7, Trip11, Trp53i11, Trp53inp1, Trp53inp2, Trpm5, Tsen34, Tshz2, Tspan17, Tspan6, Tspan8, Ttc28,
Ttyh2, Tulp4, Twist2, Ubr1, Ugp2, Ulk2, Unc13b, Unc13d, Unc45a, Unc5b, Usp25, Vamp8, Vasn, Vav2, Vcl, Vdr, Vgll3, Vmac, Vnn1, Vps13d, Vps53, Vsig1, Vsig10l, Wasf2, Wdr81,
Wfdc1, Wfs1, Wls, Wnk4, Wsb2, Wtip, Wwp2, Yipf1, Yipf4, Ypel5, Zbtb46, Zbtb47, Zbtb7c, Zc2hc1a, Zc3h12a, Zc4h2, Zdhhc7, Zfhx4, Zfp2, Zfp239, Zfp260, Zfp28, Zfp354a, Zfp354b, Zfp354c,
Zfp422, Zfp503, Zfp512b, Zfp618, Zfp637, Zfp821, Zfp827, Zhx1, Zhx3, Zic2, Zic5, Zmat3, Zmiz1, Zmym2, ZNF282, ZNF362, ZNF449, ZNF454, ZNF606, ZNF791, ZNF804B, Znfx1, Zyg11b

Down-regulated or lower (1506):
Zfp142, Tspyl5, Wdr36, Ruvbl2, Saxo6, Sclt1, Mis18a, Ndufab1, Fancb, Reep6, Anxa9, Gpr75, Mcm7, Gas2l1, Slc1a7, Zfp367, Ints10, Cep57, Samd12, L3hypdh, Chic1, Tbc1d31, Wdr12, Pomgnt1, Melk,
Tgfbr3, Hexa, Calhm2, Ryr1, Rgs8, Mrps30, Ranbp17, Il1rap, Cdt1, Hddc3, Or2w1, Ankrd28, Misp3, Rorb, Arhgap19, Gbe1, Dnaaf10, Kif22, Babam1, Haspin, Gmpr, Orc6, Papss1, Vps16, Tex9,
Bpifb4, Ripor3, Ints1, Six4, Psip1, Fgd1, Krtcap2, Cd302, Slc39a14, Rpl21, Jade2, Cenpm, Khdrbs3, Crabp1, Klhl22, Pnpt1, Dhtkd1, Mlh3, Alk, Slf1, Grem1, Trim6, Pcnx4, Stac2, Bmp7,
Slc16a3, Scarb1, Spred3, Il13ra1, Tdp1, Prps1, Hspa12b, Myo5c, H2az2, Cfap92, Rgs14, Rnf227, Cdk1, Ngf, Sfxn5, Gria1, Rrn3, Anln, Acp1, Cct5, Dusp6, Taf5, Uhrf1, Dnah6, Itln1,
Loxl3, Vars1, Cops6, Ebna1bp2, Usp21, Rnmt, Rab3b, Fer, Sh3bgrl2, Cep55, Dtl, Eif2s2, Prokr1, Mdga1, Scg2, Drp2, Ercc8, Cdkl2, Rilpl2, Caap1, Polr2f, Atad2, Mrps9, Itgb7, Dok1,
Rsl1d1, Adat2, Cacna1i, Dnaaf2, Olfml2b, Six1, Alg3, Amtn, Chchd1, Nrarp, Chrnb1, Slc39a8, P3h2, Il1rl1, Naa15, Fam78b, Tmem18, Mrps5, Ahcy, Klf16, Mcrip2, Repin1, Pex3, Clip4, Focad,
Lypd6, Cox18, Ing5, Lsm7, Trmt1, Vcpkmt, Akr1b1, Mrps27, Slc4a8, Rapgef6, Cacng6, Mllt3, Insm1, Zfp511, Man1c1, Nrcam, Trib1, Kcnb2, Galnt3, Fyttd1, Poc1a, Utp11, Bag4, Nrg2, Slc16a2,
Plac1, Il2rb, Lrwd1, Tspan1, Txndc2, Ankrd34a, Zan, Sec61a2, Klhl32, Igfbp6, Fhdc1, Prdx5, Rfc4, AW554918, Mpp4, Ccdc88a, GZMH, Olfm1, Ccdc57, Muc4, Masp2, Actr6, Cacnb2, Slco3a1, Tigit,
Sema7a, Pcna, Casd1, Crlf3, APOBEC3H, Rps6ka2, P2rx7, Nop16, Snrpf, Syt4, Tas1r2, Eef2kmt, Smchd1, Pgam5, Coq2, Lingo3, Gcat, E2f1, Lap3, Piwil4, Top2a, Pfas, Cdk20, Gpr153, Tuba8,
Plcl1, Psmb6, Cep57l1, Etv5, Tubb6, Hmga2, Slc5a12, Ccnb1, Psmb4, Tcf7, Ddx41, Nkap, Ppid, Polr3c, Dtnb, Nup160, Fbxo24, Hace1, Mtmr2, Arhgef33, Pttg1, Cmss1, Stc1, Gzmb, Ivns1abp,
Adamts4, Nadk2, Wee1, Cox17, Fyb2, Ska1, Camkk1, Hsd17b10, Cdca8, Ticrr, Rbpj, Dcaf15, Pprc1, Xtbd1, Mepce, Aurkb, Smc3, Dnph1, Timeless, Mast2, Tmem200b, Ccnd1, Hdac6, Rasal2, Sv2a,
Timm8a1, Ruvbl1, Ddx10, Socs3, Kif2c, Ung, Txlnb, Nemp1, Ska3, Grm4, Mcm3, Cdkn2b, Tmem179, Hhat, Cpsf1, Pea15a, Gcdh, Dnase1, Cdk9, Tnc, Flnc, Rad21, Npm1, Cdca7, Gstcd,
Thoc5, Edil3, Fam199x, Dctpp1, Cdin1, Glt8d2, Ca12, Dock8, G0s2, Metap1, Zcchc24, Clec4d, Nlrp12, Sox7, Ddx11, Pdss2, Antxr2, Adipor2, Gemin8, Ubxn11, Tenm4, Klrg2, Ak2, Smc5, Zmynd19,
Septin3, Map2, Abcb1b, Cyc1, Rps8, Mis18bp1, Hsd17b3, Cpne9, Twist1, Gnat2, Zfp770, Spry4, Hmga1, Fstl4, Cldn1, Erc2, Suv39h2, Shmt1, Dap3, Rpl8, Ctsl, Aadat, Mre11a, Yy2, Aig1,
Cwf19l1, Cthrc1, Orc3, Tiam1, Bub1, P2ry12, Dtwd1, Ank3, Hdgfl2, Jrk, Nol7, Ecpas, Fosl1, Carnmt1, Gpr173, Mettl26, Cda, Eif3d, Hsf1, Nudt4, Apln, Ccdc178, Kcnq5, Nrxn3, Rpain,
Smc4, Syt12, Prob1, Mdn1, Fkbp11, B3galt4, Aldh2, Desi1, Bmp6, Asf1b, Col1a2, Castor1, Slc25a13, Cenpu, Gli3, Abitram, Naaladl1, Nexmif, Nsd2, Pfkfb1, Socs5, Qtrt2, Ewsr1, Septin9, Has3,
Nefl, E2f5, Pwwp2a, Polr3g, Sntb1, Nup93, Rai14, Ahrr, Aunip, Rnaseh2a, Aff2, Ttk, Hormad2, Pbx4, E2f4, Gnai1, Foxr2, Ptprf, Kansl2, Plvap, Cxcr3, Castor2, Cpsf4, Pcdhgc5, Ly75,
Pola2, Stk33, Cdc25c, Pdpn, Itga4, Impdh2, Zwilch, Srpk1, Hspa14, Galk1, Mgll, Tpx2, Oip5, Eif2b3, Acsl1, Cpne2, Usp37, Rrp1b, Celf4, Iqcb1, Ift74, Atp8a1, Alox8, Drc11, Emg1,
Rae1, Tcf20, Otop1, Ddx18, Kif18b, Slc20a2, Slc14a1, Slc35g2, Crkl, Pdxdc1, Atp23, Mrpl22, Susd4, Colec12, Ccdc163, E2f8, Mutyh, Fbxl17, Lbr, Slitrk6, Homer1, Mrpl28, Tmem39a, Ffar4, Aaas,
Exosc8, Rnf126, Mcph1, Galnt9, Syt6, Elmo2, Ttpa, Chaf1a, Morc3, Myg1, Pold2, Rpl14, Zcchc2, Fgf15, Col8a1, Rps29, 4933427D14Rik, Bach2, Pcolce, Maged2, Gap43, Mcm10, Evi2a, Fam111a, Acy1,
Batf3, Fxyd5, Sun3, Arl3, Pus3, Pank4, Gfra4, C3ar1, Prim2, Simc1, Nol10, Pcbp3, Asb11, Ttc23l, Fut4, Kctd4, Phex, Ndufaf6, Chaf1b, Sycp1, Psmc3ip, Pdxp, Tube1, Myef2, Dennd2c,
Sos1, Wnt10b, Aqp5, Vps11, Acsf2, Ccdc3, Bcl6b, Cd53, Nalcn, Kcnk2, Mtx3, Odaph, Ppan, Psat1, Ogfrl1, Taf6, Muc1, Rpp30, Plk4, Upf3b, Rps26, Ehd4, Prss22, Gtpbp10, Ppp4r1,
Ntm, Acmsd, Sgo1, Rnaseh2c, Prpsap2, Rbbp7, Sh3bp2, Cyth3, Iho1, Mavs, Rpsa, Imp4, Mt3, Egflam, Ak5, Cnot10, Sox12, Rnf182, Mcm4, Cblb, Sapcd2, Hnrnpa3, Mapk10, Rbm8a, Cdc45,
Elfn2, Ap4m1, Ppox, Dzip1, Nans, Adam8, Lrrc8c, Rragb, Slbp, Dnaja3, Atp2c2, Sorcs2, KIAA1614, Sting1, Tdrd9, Hsf4, Prr11, Dhfr, Lvrn, Eif3g, Abi2, Hhipl2, Hirip3, Trerf1, Lig1,
Rasgrf1, Rasa2, Adamts14, Cxcl17, Naf1, Tmem200a, Map9, Gfod1, Anp32e, Wnt5b, Polr2e, Xrcc6, C1ql3, Mtfr1, KIF4A, Bacc1, Gtpbp1, Hyou1, Lyrm9, Dcps, Aldh1a2, Arnt2, Npy1r, Milr1, Exosc1,
Rad9a, Amigo2, Aqp2, Stab1, Bin1, Alg13, Bora, Phgdh, Rack1, Afap1l1, Nhp2, Rpl35a, Dhx40, Nopchap1, Ncaph, Gcg, Dusp9, Chtf18, Metrn, Rpf2, Slc1a5, Ido1, Nolc1, Cenpi, B3galt1,
Mtcl1, Ino80c, Rnf183, Brme1, Gemin2, Hrob, Acan, Pimreg, E2f2, Sbf1, Timm10, Cfap45, Cdc7, Alas2, Nsun2, Slc30a4, Cops3, Terf1, Dnaaf3, Qdpr, Prkcb, Gnb1l, Bmal2, Allc, Cenpp,
Bckdk, Azin1, Map3k13, Spaca9, Uchl3, Rtca, Pacrg, Kif2a, Ripply1, Kcnab1, Vcf2, Entrep2, Gabpb2, Efnb2, Unc93b1, Enkd1, Gchfr, Myom1, Xpot, Lepr, Dnmt1, Rad50, Ensa, Cort, Mrpl15,
Tgfbrap1, Naa16, Trim66, Ttc9, Garem2, Pus7, Pthlh, Plaa, Phf19, Rasa1, Chlsn, Col16a1, Serpind1, Mrpl39, Rfc2, Pmpca, Creb5, Il34, Piga, Usp7, Ckap5, Spopl, Dnttip2, Pttg1ip, Nap1l1,
Rab15, Kif24, Lpcat1, Frmd4a, Cnpy4, Rpp40, Clns1a, Prpf4, Brca1, Cep112, Ccl27a, Casp8ap2, Rpl36, Uxs1, Spns2, Rundc3a, Btbd3, Dnm1l, Hs6st2, Pnkd, Wars2, Tmem201, Dlx2, Gpsm2, Galnt12,
Il1rapl1, Pelp1, Sobp, Pip5k1a, Cables2, Cdk5rap2, Eps8, Nsg1, Eda, Rp1l1, Ldb2, Tgif1, Cmtm6, Nop14, Dimt1, Zswim1, Drosha, Mtrex, Cep43, Cenpe, Nfyb, Lsm2, Prrx1, Tmem74, Adi1,
Eml4, Gnl3l, Ubqln2, Scrn1, Ly6e, Zcwpw1, Reps1, Adam22, Cenpq, Nphp4, Dpp7, Cyrib, Wrap53, Plau, Tert, Hmgn3, Fkbp10, Sox2, Cln8, Tada2a, Pask, Rbm10, Lrrc2, Amph, Itgae,
Zfp280c, Tfdp2, Mrps18a, Runx3, Npy, Recql4, Cldn6, Rfx8, Pak1ip1, Tfam, Rfc3, Ralgps2, Zcchc3, Atxn7l2, Agk, Pygo2, B3galnt1, Fkbp5, Eaf1, Rpap3, Eef1e1, Pim2, Polr1f, Sdc2, Spata45,
Casp3, Fst, Tafa2, Kif23, Npnt, Enox1, Pfdn1, Supv3l1, Hebp2, Plb1, Ackr3, Wdr74, Hbegf, Atf1, Prr36, Tmem237, Aldh7a1, Noc4l, Cstf2, Tspyl2, Spire2, DEFB130B, Doc2b, Shank3, Inpp4b,
Cry1, Zfp365, Plekha3, Mbd4, Tmem11, Fnbp4, Tmem51, Fgfr1, Hmces, Pltp, Rps13, Psmd4, Gon7, Erfe, Naa25, Cfap300, Igfbp3, Taf4b, Nup43, Rgs16, Agfg2, Rbmx2, Shld2, Prdm8, Fignl1,
Apex2, Troap, Phb2, Adgra2, Tbc1d9, Zbtb48, Dkk2, Wasf1, G3bp1, Ctsz, Slc20a1, Mthfd1l, Fat2, Nmral1, Tedc2, Msh3, Nup54, Ccbe1, Podnl1, Nicol1, Gdnf, Kcnk5, Arap3, Trim46, Cdc40,
Utp4, Dennd2b, Alad, Rnf43, Lca5, Mctp2, Rbm38, Mettl17, Chek2, Polr1e, Hus1, Mrpl38, Adss2, Ripor2, Dcdc2a, Adissp, Tcof1, Gins4, Bend6, Tmem68, Cldn3, Ca5b, Jun, Vcan, Rapgef3,
Senp2, Wdr55, Dlgap5, Abtb3, Nop56, Bri3bp, Pin4, Med18, Dctd, Tmem271rt, C1ql1, Ndufs7, Stn1, Actbl2, Rif1, Ppp1r14c, Zdhhc15, Flywch2, Msr1, Peli2, Znhit6, Cldn9, Birc2, Spout1, Kpna7,
Flt1, Hdac9, Slc25a39, Timm17b, M1ap, Entpd3, Vapa, Mrps35, Igf2bp2, Apbb1ip, Slc38a1, Mtrr, Mis12, Xk, Pla2r1, Clcc1, Tfap4, Klf2, Tnfsf12, Myc, Arc, Podxl, Rpa2, Trmt11, Zfand4, Col24a1,
Ube2u, Nim1k, Sema4d, Syn1, Golt1b, Fam216a, Oxnad1, Arsj, Gmnn, Erp27, Unc13c, Nek2, Mybbp1a, Mxra8, Mfsd2a, Fibcd1, Nsd1, Nlrp3, Miga1, Rps28, Ipo7, Rtkn2, Cntrob, Pold3, Noc2l,
Mtbp, Mttp, Rpl26, Rbl1, Dbf4, Tagap, Npm3, Ism1, Daglb, Efna5, Kmt5a, Pax3, Cfap20dc, Nelfe, Pfdn4, Spag5, Fetub, Nelfa, Kcnh1, Tomm70a, Abce1, Gypc, Htra1, Fxr2, Dkc1,
Atf6, Bbs12, Pcsk6, Icos, Dmpk, Pcdh9, Gsdme, DYNLT2, Inip, Mnd1, Cdc25b, Mrpl13, Ccnb2, Efcc1, Tlcd4, Pals2, Shroom2, Ankrd66, Dach1, Brca2, Cgas, Cks1b, Ada, Nrsn1, Thop1,
Sox13, Lhx9, Slc17a8, Prdm5, Htr2a, Pter, Ndc80, Rims2, Morc4, Col11a1, Eno3, Htra2, Pdk3, Poc1b, Fam204a, Slc29a2, Radx, Rad51b, Tpst1, Stk10, Adgrg2, Ndp, Pdp1, Rpl27a, Rps27a,
Suv39h1, Gid4, Sgms2, Sms, Medag, Haus6, Nsmce2, Alkal2, Btbd17, Ppif, Tars2, St13, B4galnt3, Gtpbp3, Eri1, Ern1, Celf2, Igf2bp1, Setdb1, Folh1, Lonrf3, Ampd2, Olfml3, Sh3kbp1, Rcc1,
Zpr1, Synj2, Gar1, Knstrn, Ube2c, Fancd2, Fam32a, Pcgf6, Atp5f1d, Pdap1, Arhgap45, Efhd2, Dazap1, Phlda2, Cfap57, Mmd, Fah, Exosc5, Slc35d1, Dnhd1, Kcna4, Rad54b, Il18rap, Tspoap1, Morn4,
Cyth4, Dtd2, Lin28b, Mfap3l, Ccdc85c, Etv4, Ints11, Smu1, Rabl6, Mcm8, Cep192, Rad18, Cd274, Flt3, Xrcc1, Otud1, Slc9a2, Alkbh2, Il4ra, Nmnat2, Palb2, Zfp69, Sh3bp1, Spink2, Dhps,
Nxt1, Zzz3, Bub1b, Epha5, Eif4e, Rpl12, Bdh1, Rnaseh1, Rgs3, Aebp1, Xaf1, Nr2f1, Ppfia4, Rftn2, Faxc, Hc, Scrib, Mink1, Asap2, Tubg1, Nudc, Ppp1r18, Aqp3, Utp15, Mmachc,
Samd11, Mrc1, Itgb2, Chst2, Adarb2, Vgll2, Gpr85, Sertad2, Pfdn6, Rabggtb, Dusp5, Isyna1, Gpr149, Elk1, Ube2t, Tma16, Arhgap18, Tamm41, Haus7, Lin9, Efcab7, Hells, Cyp19a1, Oxsr1, Rpl36a,
Evi2b, Arl6ip6, Cacng8, Cenph, Itih2, Nsmce1, Il10, Pole2, Fhod3, Nlrc5, Tspan12, Glod5, Rad23b, Abhd10, Isg20l2, Srsf12, Dlgap1, Tekt1, Pkmyt1, Timp1, Gnl2, Nme4, Lat2, Enthd1, Tcirg1,
Mms22l, Fsd1l, Shmt2, Zcchc10, Cytip, Prkar1b, Prpf3, Derpc, Hpf1, Smc1a, Ap1g2, Fmnl2, Rab36, Aifm1, Pim3, Paip2b, Foxg1, Josd1, Trmt112, Las1l, Drg2, Rttn, Sap30l, Rab31, Dcph1,
Gad2, Bcat1, Exosc3, Ncapg, Myl12b, Gpc2, Rrp15, Wdr43, Rpl24, Wnt7a, Mccc2, Flt4, Rbpms2, Lif, Lifr, Upp1, Krt27, Cpsf3, Rabepk, Rad54l, Nek7, Tpd52l1, Nsun5, Qng1, Topbp1, Hao1,
Il2rg, Npc1l1, Neurl1a, Rangrf, Chek1, Dll4, Chst7, Pabpc1, Anp32b, Mtfr2, Fam185a, Tlx3, Pspc1, Camta1, Pstpip1, Bcl2, Sele, Ctnnal1, Csf3, Cenpw, Sdhb, Rad51ap1, Mtdh, Ncaph2, Nup88,
Bclaf3, Nup107, Sfi1, Dnaaf5, Wdr89, Crybb1, Gsg1, Rplp2, Acsl6, Fam81a, Ift57, Arhgap6, Osr2, Pcyt1b, Kif5c, Rfx5, Ggta1, Traip, Pycr2, Ccdc14, Cracdl, Trip13, Sh2d5, Serpinb2, Sim2,
Lgi2, Bzw2, Dhdh, Tcf24, Tanc2, Tspan11, Tmem158, Tbrg4, Phlpp1, Cchcr1, Snx9, B4galnt4, Lsm12, Nasp, Tacc3, Fer1l6, Bard1, Ift54, Cfap298, Usp45, Garin4, Nptx1, Gpc4, Krt10, Mal2,
Tsen2, Tpm2, Sack1g, Dyrk3, Pitx1, Ccl25, Usp44, Ercc6l, ZNF205, G2e3, Tdrp, Iqcn, Itga6, Gadd45gip1, Slc6a17, Acap1, Slit2, Cdca5, Layn, Rps25, Map3k12, Diaph3, Eya1, Tex10, Gng2,
Socs1, Tmem107, Stoml2, Zdhhc21, Arhgef15, Thbs3, Mvb12a, Styk1, Stil, Rita1, Ola1, Arhgef39, Angpt2, Idh3b, Rap1gap, Rtl5, Osbpl5, Hspa9, Hecw2, Ndufv2, Rnf144b, Msh6, Fsbp, Cep85, Grhl2,
Mastl, Trpa1, Steap3, Naa11, Slc13a5, Atp10a, Arpc1b, Espl1, B4galt3, Pak3, Ccdc59, Nsl1, Cryba4, Trmt13, Aif1l, Pqbp1, Ngef, Ap1s2, Nup37, Ikzf4, Myh10, Mtus2, Rad51, Ank, Pde6b,
Rrp9, Mpp7, Sp5, Hgh1, Cbx7, Prune2, Aldh1l1, Il12rb1, Rps15, Lyar, Cpxm1, Cfap54, Dnai4, Psmg4, Tnni3, Ccdc150, Slc24a5, Med9, Cdk8, Katnal2, R3hdm1, C1qbp, Mbtps2, Ncapd3, Itprid1,
Ddx56, Col6a5, Sf1, Nmt2, Fcf1, Procr, Rsbn1, Ogg1, Irf1, Cenpv, Cnpy3, Hat1, Bcas2, N4bp3, Qrfp, Gatm, Fam169a, Mcc, Serp2, Entrep3, SGO2, Mctp1, Nop58, Ank1, Coq3,
Kntc1, Cadps, Atf7ip2, Dnajc8, Fgf7, Snrpa1, Exo1, Ckb, Kcnab2, Mettl22, Ddx27, Rpl30, Pola1, Cacna1a, Galnt13, Gpsm3, Cenpa, Vma12, Dmwd, Adsl, Pfdn2, Nup188, Pcsk4, Ivd, Zc3h12b,
Muc20, Rnf223, Ptpn5, Erich2

Study: GSE217115
